Set: halofantrine-6509
Species: Homo sapiens
Database: Harmonizome dataset CMAP Signatures of Differentially Expressed Genes for Small Molecules
Set type: small molecule perturbation
Association: gene-small molecule associations by differential expression of gene following small molecule perturbation
Measurement: gene expression by microarray

Increased expression (100):
- AASS (aminoadipate-semialdehyde synthase)
- AGBL3 (AGBL carboxypeptidase 3)
- AGRP (agouti related neuropeptide)
- ALLC (allantoicase)
- ALS2CL (ALS2 C-terminal like)
- AMPD3 (adenosine monophosphate deaminase 3)
- APBA2 (amyloid beta precursor protein binding family A member 2)
- ARHGEF17 (Rho guanine nucleotide exchange factor 17)
- CA4 (carbonic anhydrase 4)
- CD1C (CD1c molecule)
- CD79B (CD79b molecule)
- CDADC1 (cytidine and dCMP deaminase domain containing 1)
- CLCN6 (Cl-/H+ antiporter 6)
- COL11A1 (collagen type XI alpha 1 chain)
- COL13A1 (collagen type XIII alpha 1 chain)
- CRAT (carnitine O-acetyltransferase)
- CSPP1 (centrosome and spindle pole associated protein 1)
- CTIF (cap binding complex dependent translation initiation factor)
- CUZD1 (CUB and zona pellucida like domains 1)
- CYP2W1 (cytochrome P450 family 2 subfamily W member 1)
- DENND3 (DENN domain containing 3)
- DESI2 (desumoylating isopeptidase 2)
- DNAI2 (dynein axonemal intermediate chain 2)
- DOK4 (docking protein 4)
- EFNA3 (ephrin A3)
- EFR3B (EFR3 homolog B)
- EML2 (EMAP like 2)
- FCAR (Fc alpha receptor)
- FGA (fibrinogen alpha chain)
- FZR1 (fizzy and cell division cycle 20 related 1)
- GGT1 (gamma-glutamyltransferase 1)
- GNAS (GNAS complex locus)
- GNRHR (gonadotropin releasing hormone receptor)
- GPR37L1 (G protein-coupled receptor 37 like 1)
- GTPBP1 (GTP binding protein 1)
- H2BC17 (H2B clustered histone 17)
- HMOX1 (heme oxygenase 1)
- HOXD9 (homeobox D9)
- HP1BP3 (heterochromatin protein 1 binding protein 3)
- ICA1 (islet cell autoantigen 1)
- IFI6 (interferon alpha inducible protein 6)
- IL11 (interleukin 11)
- IRF4 (interferon regulatory factor 4)
- KCNA5 (potassium voltage-gated channel subfamily A member 5)
- KCNJ15 (potassium inwardly rectifying channel subfamily J member 15)
- KIR2DL1 (killer cell immunoglobulin like receptor, two Ig domains and long cytoplasmic tail 1)
- KPNA5 (karyopherin subunit alpha 5)
- LINC00574 (long independently transcribed non-coding RNA 574)
- LRCH4 (leucine rich repeats and calponin homology domain containing 4)
- MAGEB2 (MAGE family member B2)
- MLC1 (modulator of VRAC current 1)
- MST1 (macrophage stimulating 1)
- NBR2 (neighbor of BRCA1 lncRNA 2)
- NFKBIB (NFKB inhibitor beta)
- NR2F1 (nuclear receptor subfamily 2 group F member 1)
- NSD2 (nuclear receptor binding SET domain protein 2)
- NUDCD3 (NudC domain containing 3)
- NXPE3 (neurexophilin and PC-esterase domain family member 3)
- OPA3 (outer mitochondrial membrane lipid metabolism regulator OPA3)
- PAK4 (p21 (RAC1) activated kinase 4)
- PAPPA (pappalysin 1)
- PI4K2A (phosphatidylinositol 4-kinase type 2 alpha)
- PLAU (plasminogen activator, urokinase)
- PLXDC1 (plexin domain containing 1)
- PMP2 (peripheral myelin protein 2)
- POU2F2 (POU class 2 homeobox 2)
- PPP2R5B (protein phosphatase 2 regulatory subunit B'beta)
- PRB4 (proline rich protein BstNI subfamily 4)
- PROX1 (prospero homeobox 1)
- PTCH2 (patched 2)
- PYHIN1 (pyrin and HIN domain family member 1)
- RASGRF1 (Ras protein specific guanine nucleotide releasing factor 1)
- RASIP1 (Ras interacting protein 1)
- REM1 (RRAD and GEM like GTPase 1)
- RFPL3 (ret finger protein like 3)
- RGS20 (regulator of G protein signaling 20)
- RHO (rhodopsin)
- ROCK2 (Rho associated coiled-coil containing protein kinase 2)
- RUNX1 (RUNX family transcription factor 1)
- SLC24A3 (solute carrier family 24 member 3)
- SLC44A1 (solute carrier family 44 member 1)
- SLIT2 (slit guidance ligand 2)
- SRPK3 (SRSF protein kinase 3)
- ST3GAL6 (ST3 beta-galactoside alpha-2,3-sialyltransferase 6)
- STX7 (syntaxin 7)
- SULT1B1 (sulfotransferase family 1B member 1)
- SV2A (synaptic vesicle glycoprotein 2A)
- SVEP1 (sushi, von Willebrand factor type A, EGF and pentraxin domain containing 1)
- TAF1 (TATA-box binding protein associated factor 1)
- TNNI3 (troponin I3, cardiac type)
- TONSL (tonsoku like, DNA repair protein)
- TREX1 (three prime repair exonuclease 1)
- TRMT44 (tRNA methyltransferase 44 homolog)
- WDR91 (WD repeat domain 91)
- WHRN (whirlin)
- WNT8B (Wnt family member 8B)
- YIPF4 (Yip1 domain family member 4)
- ZNF235 (zinc finger protein 235)
- ZNF484 (zinc finger protein 484)
- ZNF609 (zinc finger protein 609)

Decreased expression (98):
- ABHD18 (abhydrolase domain containing 18)
- ACTR3B (actin related protein 3B)
- ADGRG2 (adhesion G protein-coupled receptor G2)
- AFAP1 (actin filament associated protein 1)
- ALAS1 (5'-aminolevulinate synthase 1)
- AP4M1 (adaptor related protein complex 4 subunit mu 1)
- APLP1 (amyloid beta precursor like protein 1)
- ARHGAP24 (Rho GTPase activating protein 24)
- ATP8B2 (ATPase phospholipid transporting 8B2)
- AUTS2 (activator of transcription and developmental regulator AUTS2)
- BAHD1 (bromo adjacent homology domain containing 1)
- BIRC7 (baculoviral IAP repeat containing 7)
- BPHL (biphenyl hydrolase like)
- CCDC85C (coiled-coil domain containing 85C)
- CCNO (cyclin O)
- CDK20 (cyclin dependent kinase 20)
- CDK3 (cyclin dependent kinase 3)
- CDKN2AIP (CDKN2A interacting protein)
- CEBPA (CCAAT enhancer binding protein alpha)
- CEL (carboxyl ester lipase)
- CHST10 (carbohydrate sulfotransferase 10)
- COX6A2 (cytochrome c oxidase subunit 6A2)
- DCAF13 (DDB1 and CUL4 associated factor 13)
- DFFB (DNA fragmentation factor subunit beta)
- DNAJB2 (DnaJ heat shock protein family (Hsp40) member B2)
- EGLN3 (egl-9 family hypoxia inducible factor 3)
- ETAA1 (ETAA1 activator of ATR kinase)
- EYA2 (EYA transcriptional coactivator and phosphatase 2)
- FAM169A (family with sequence similarity 169 member A)
- FAM184A (family with sequence similarity 184 member A)
- FAM186A (family with sequence similarity 186 member A)
- FLT4 (fms related receptor tyrosine kinase 4)
- FUZ (fuzzy planar cell polarity protein)
- GABPA (GA binding protein transcription factor subunit alpha)
- GNB1L (G protein subunit beta 1 like)
- GPR87 (G protein-coupled receptor 87)
- H2AC14 (H2A clustered histone 14)
- HSD17B1 (hydroxysteroid 17-beta dehydrogenase 1)
- HTR1E (5-hydroxytryptamine receptor 1E)
- KCNN4 (potassium calcium-activated channel subfamily N member 4)
- KDM5C (lysine demethylase 5C)
- KLHL25 (kelch like family member 25)
- KLHL36 (kelch like family member 36)
- KREMEN2 (kringle containing transmembrane protein 2)
- LINC03124 (long independently transcribed non-coding RNA 3124)
- LOXL3 (lysyl oxidase like 3)
- LRP2 (LDL receptor related protein 2)
- LTBP2 (latent transforming growth factor beta binding protein 2)
- MACF1 (microtubule actin crosslinking factor 1)
- MAGI1 (membrane associated guanylate kinase, WW and PDZ domain containing 1)
- MAP3K3 (mitogen-activated protein kinase kinase kinase 3)
- MAP3K6 (mitogen-activated protein kinase kinase kinase 6)
- MRPL41 (mitochondrial ribosomal protein L41)
- MT1HL1 (metallothionein 1H like 1)
- MTHFSD (methenyltetrahydrofolate synthetase domain containing)
- NLGN1 (neuroligin 1)
- ONECUT2 (one cut homeobox 2)
- PACS1 (phosphofurin acidic cluster sorting protein 1)
- PADI1 (peptidyl arginine deiminase 1)
- PDE6B (phosphodiesterase 6B)
- PIGH (phosphatidylinositol glycan anchor biosynthesis class H)
- PIGQ (phosphatidylinositol glycan anchor biosynthesis class Q)
- PIM2 (Pim-2 proto-oncogene, serine/threonine kinase)
- PLEKHM2 (pleckstrin homology and RUN domain containing M2)
- PPL (periplakin)
- PRICKLE3 (prickle planar cell polarity protein 3)
- PRKX (protein kinase cAMP-dependent X-linked catalytic subunit)
- PTPRU (protein tyrosine phosphatase receptor type U)
- PYCR3 (pyrroline-5-carboxylate reductase 3)
- RBL1 (RB transcriptional corepressor like 1)
- RPGR (retinitis pigmentosa GTPase regulator)
- RPL10L (ribosomal protein L10 like)
- SAMHD1 (SAM and HD domain containing deoxynucleoside triphosphate triphosphohydrolase 1)
- SECTM1 (secreted and transmembrane 1)
- SKIC2 (SKI2 subunit of superkiller complex)
- SLC12A9 (solute carrier family 12 member 9)
- SLC2A8 (solute carrier family 2 member 8)
- SLC47A1 (solute carrier family 47 member 1)
- SLC8B1 (solute carrier family 8 member B1)
- SPINK4 (serine peptidase inhibitor Kazal type 4)
- SRD5A3 (steroid 5 alpha-reductase 3)
- SUZ12P1 (SUZ12 pseudogene 1)
- TAGLN (transgelin)
- TAP1 (transporter 1, ATP binding cassette subfamily B member)
- TCTN2 (tectonic family member 2)
- TFRC (transferrin receptor)
- THBS3 (thrombospondin 3)
- TIMM50 (translocase of inner mitochondrial membrane 50)
- TRAPPC14 (trafficking protein particle complex subunit 14)
- TRAPPC2 (trafficking protein particle complex subunit 2)
- UBE2NL (ubiquitin conjugating enzyme E2 N like (gene/pseudogene))
- UBOX5 (U-box domain containing 5)
- VIM (vimentin)
- VLDLR (very low density lipoprotein receptor)
- YEATS4 (YEATS domain containing 4)
- ZNF516 (zinc finger protein 516)
- ZNF675 (zinc finger protein 675)
- ZNF747 (zinc finger protein 747)
